Organism: Homo sapiens
Source: Enrichr library LINCS L1000 Chem Pert Consensus Sigs
Set type: genes differentially expressed after treatment with a drug or compound
Resource: https://maayanlab.cloud/sigcom-lincs/#/Download

Up-regulated or higher (243):
ACKR3, ADAMTS5, AHCY, AIM2, AK4, AKR1C3, ALB, ALPL, ANGPTL2, AP1S1, APBB2, ARMCX2, ATP5F1D, BAG5, BEX1, BIRC5, BSG, BSPRY, C4BPB, CA12, CA2, CCDC86, CCL4, CCL8, CCNB1,
CDC25A, CDC42SE1, CDCA4, CENPE, CHP1, CHST2, CHSY1, CIDEC, CLASRP, CLC, CLTC, COL18A1, COL5A1, CPS1, CST3, CTSE, CTSG, CXCL10, CXCL11, CXCL14, CXCL3, CXCL9, CYBA, CYP1A2, DACT1,
DCHS1, DEFA4, DEPTOR, DLGAP5, DNTTIP2, DUOX2, DUSP7, EGLN3, EIF3G, EIF5A, ENO2, EPS8L3, ESR1, EXOSC4, F12, F2RL1, FBXL12, FKBP1B, FOXO1, FZD5, G0S2, GAD1, GAL, GATM, GBP1,
GBP2, GCH1, GLUL, GOLGA8H, GPATCH8, GPX2, GPX4, GRPEL1, GSTM3, GZMB, HAL, HERC5, HHEX, HIC2, HILPDA, HK2, HMBS, HMG20B, HMGCS2, HOXB6, HOXC6, HP, HSD17B2, HYAL1, ID1,
IDO1, IFI30, IFRD2, IGFBP5, IKZF1, IL32, INA, INSR, KIF1B, LAMP5, LAP3, LEFTY1, LEPR, LGALS4, LMNB1, LOX, LOXL2, LRRC17, LRRC32, LSM7, MAFB, MAP2K2, MECOM, MEX3D, MMD,
MMP12, MMP3, MPPED2, MRPL17, MRPS12, MRPS2, MRPS30, MT1E, MT1F, MT1G, MT1H, MT1HL1, MT1X, MT2A, MUC5AC, MXRA5, MXRA7, MYB, NANOG, NAT1, NCKIPSD, NID1, NID2, NOP14, NPRL2,
NSA2, NTS, OFD1, OLFM1, OLFML2B, OPHN1, OSBPL3, OXSM, PAN2, PBK, PBX3, PCGF3, PCK1, PCSK6, PDE4A, PDGFD, PEG3, PF4, PFDN5, PLIN1, PLK1, PLS3, PLSCR3, POP5, POP7,
PPP2R1B, PRDX2, PRKAR2B, PRKCSH, PROX1, PRPF4, PTGER3, PUS7, QDPR, RBP4, RGS3, RGS5, RNASEH2A, RPL29, RPL36, RPS27L, RPS5, RRP8, RSBN1, SCD5, SCGB2A2, SDC2, SELENOP, SERPINA1, SHOX2,
SLC25A15, SLC25A24, SLC2A1, SLC30A1, SLC39A14, SLCO4A1, SMC1A, SNRNP70, SPINK1, SRM, STC1, STC2, STMN2, TAF10, TBC1D9B, TCF4, TCN1, TFF1, TFF2, TFF3, TFR2, TIMM13, TIMM9, TKTL1, TM4SF4,
TMEM176A, TMEM176B, TMEM59, TNFAIP6, TPBG, TPO, TRMT13, TSPAN13, TWIST1, TXNDC9, UCP2, UQCR11, VPS72, VSNL1, ZNF423, ZNF443, ZNF593, ZW10

Down-regulated or lower (243):
NEK7, SLC27A6, PPP1R15A, CAST, ARL6IP5, OPN3, S100A8, AQP3, ECM1, KLK11, GLRX, ACTR2, CRISP3, CHGB, RARRES1, UQCRC2, NT5C2, CCN1, ZNF160, TMPRSS2, MNS1, SLPI, SMS, ZDHHC11, SAT1,
YME1L1, CD9, WFDC1, PEG10, S100A7, LCN2, CDKN1A, OGFRL1, TARP, FDPS, IGFBP6, KRT13, IDI1, RAP2A, NRP1, COMT, DKK1, CYP4B1, GALNT11, TPPP3, MSMO1, SLC16A6, SCGB1A1, SDCBP, ALDH1A3,
RGCC, ARPC1B, STAB1, LGALS3, CPA3, SFTPA2, CLDN3, LITAF, CRYAB, AMACR, KLK3, SPOCK2, PTP4A1, TAOK3, CETN2, SEL1L3, TNFAIP3, PTPN13, TBC1D8, PALLD, MAGEA3, ME2, SLC11A2, KDM5D, MEIS2,
CD59, PPP2R5E, PCP4, ODC1, MCAM, RTN4, MSRB2, HSPA1A, CHRDL1, RIT1, HACD1, PHACTR2, GDF15, TNFSF10, MAGT1, MGP, ME1, EIF1AY, PRUNE2, SLC47A1, DES, PRPF18, SFTPD, CCN2, ITGB1,
SRGN, CPM, SRPX, MAP3K5, ATF3, PSAP, BBOX1, KRT19, RGS1, SPRR3, SLC1A1, TACSTD2, NR2F1, FABP7, FABP3, PAPSS1, COG7, TMEM100, MET, PERP, ARHGAP29, PSPH, COL4A6, HPCAL1, TSC22D1,
SCEL, IFT57, DDX3Y, CDS1, DDIT4, BASP1, CD52, FHL1, MAP7, PRKCA, CST6, MSMB, TACC1, CYP1B1, SLC35F2, MOXD1, MAP4K4, MB, ABCB1, SGK1, GALC, JMJD1C, COBL, ANXA3, RFTN1,
GSPT1, SLCO4C1, WWC1, HMGCS1, KIF5B, QPCT, PTGDS, FLRT3, TRIM38, CRNN, ADAMTS1, CLDN4, TGM2, PPL, CLIC4, CD82, DSTN, STAG2, IKBKE, SVIL, PARD3, USP9Y, KRT15, CSTA, STK26,
DEGS1, TPD52L1, CTBP2, NR4A1, PSIP1, JCHAIN, HOPX, SLC44A4, NPIPB3, SGCE, NSDHL, PPP3CA, RANBP9, KLF6, CTSC, NPY, SLC34A2, CELSR1, RPS4Y1, NEU1, SLC16A4, KLK2, SMURF2, ELF3, ANXA1,
WAC, LXN, TM4SF1, ALOX5AP, TFPI2, ABI1, ADGRG6, HSPA5, IFITM3, SLC38A6, ALDH1A2, LAMP3, CORO1A, ANXA11, HSPA8, EZR, HMOX1, SNAP23, APOD, LGALS1, STK17A, HERPUD1, GGTLC1, GLIPR1, MSLN,
FOLR1, CEACAM6, LPXN, SERPINE2, GNPTAB, ATP8B1, SKAP2, ALOX5, SOAT1, ANPEP, IL10RB, PDE9A, SLC7A11, HSPB8, CRYBG1, GNAS, MAPK1, TUBA1A

Gene list: MW-STK33-1A
